imatinib homo sapiens gpl96 gds3042 chdir
Homo sapiens, Enrichr library Drug Perturbations from GEO 2014

Study: GDS3042
Set type: genes differentially expressed after treatment with a drug or compound
Resource: http://www.ncbi.nlm.nih.gov/geo/

Up-regulated or higher (3003):
ZNF74, EIF3B, F12, SNRPA, WSB1, SRRD, TBL1X, DLAT, SPEN, DRG1, DDX21, TNFAIP3, ILF2, CFAP298, CYP26A1, BET1, VCP, MRPL23, RAE1, UAP1, CCDC47, XRCC6, VAMP1, GADD45A, ELAVL1,
PSMA6, GRIK5, TMED9, RRP1B, PUS7, CD53, POMGNT1, AK001127, ERGIC2, KRT37, GCSHP5, DNAJC2, AUH, COX8A, ANKHD1, MNS1, MMD, CNOT7, ETV4, W85912, BCLAF1, TSPAN6, HSPA5, PLEKHA5, NPM1,
KIF18A, HSD17B1, SETD5, RFX5, ATAD3A, PRPF19, PTPN22, IPO7, BTN2A1, JAK1, EIF1, DDX50, SLC25A15, GBX2, GCLM, ABCB11, CYP7B1, PER3, SLC35B1, CD69, CRLF3, BOP1, EFHD2, CCR3, HMGB3P1,
KRTAP1-1, LRRC59, MRPL18, MRPL3, GPRASP1, DNALI1, EMC8, SRF, NDFIP1, DNAJC10, SLC1A5, URB1, NAA11, NOP10, TRAPPC4, RNF114, AMIGO2, FKBP15, MRPS7, ENAH, PPM1G, EIF2B3, CNKSR2, AU159040, PMAIP1,
WDR55, ATF4, AA554945, NOLC1, SRSF6, FUT4, ELOVL2, CEP85, MCM10, RRAS, TDO2, AL080215, TIMM13, DDX46, CTCFL, GTF2H4, GAGE1, UTP18, RBM28, ARL1, OSGIN2, RUFY3, PPP5C, LARS1, OSBPL10,
PSME3, ATF3, DFFA, SPATA2L, NGLY1, PRPF3, GTF3A, HNRNPA0, TRIM14, AF116659, ACSL3, XPOT, ERCC6L, TP63, VKORC1, MRPS35, BLCAP, EIF1AX, IVD, ITPRID2, PALS2, LOC100506469, TCP1, EMC9, LHX6,
IGHA1, TWNK, CEP43, ETV5, WIZ, NAV3, H4C3, IKBKB, THADA, DNAJB6, RNF34, PXN, HYPK, TERF1, TRIM32, PSMD7, SCAF4, TXN, POLD2, BG025063, REXO4, KCTD15, HEATR3, LMO4, MOSPD2,
LAPTM4B, YRDC, RSL1D1, UBE2N, AASDHPPT, PPP6R1, SFRP1, PDCL3P4, ZCCHC4, GLS, TGFB1, ARFRP1, ALDOA, AQP9, TOB1, PMP22, DNAJB9, BYSL, ZNF235, RBFOX2, GRM1, MRPS28, LRIF1, CEBPZ, PFDN6,
SNRPD2, BCAN, UTP14A, TIMM10, ZEB1, PTTG1IP, ZNF202, SLC39A6, AURKAIP1, NAE1, ZFAND5, HK2, ENO3, RAB6A, CEP55, 220874_AT, TRDV3, PDE4DIP, NUP155, BST2, HIVEP2, BANF1, USP1, MRPS18A, PLIN2,
ANP32A, SPCS3, HSPD1, VDAC1, CRYZ, AVEN, GSR, IGF1R, NUP160, RUSC2, LGALS8, CDK11A, UMPS, IRGQ, PDGFA, DHX9, ATP5MC1, TMED10, LEPROTL1, NACA, CBFB, MUSK, LHFPL2, PACSIN3, KDELR2,
FLNB, AGK, TMEM248, IDE, MMP14, NPTN, TNFSF18, ANKRD55, SPINT2, TNIK, DSCC1, CEACAM5, UCHL5, DCTPP1, CEP72, APOBEC1, NEFH, SORT1, KCNJ14, CREBZF, ATP2B1, NARS2, MCMBP, RPL39L, FASTKD4,
ABCF2, RBX1, CD55, SKP1, TGS1, TSPAN4, TIMM8A, PPIB, MRPL46, SAR1A, TIPARP, SET, MDM2, RHOC, SERPINB6, C1QA, MYCBP, MAP1S, NCS1, BICC1, FBL, AK025323, SPDL1, NUP88, BMP2K,
GPR183, TARS2, SPTSSA, PUS1, CDO1, COG2, UGDH, NAB2, EBP, PRKRA, ROPN1B, GNL2, ETV1, LSM12, AK023838, SMYD2, ZNF706, EXOG, MAP1LC3B, GPATCH2, CEMIP2, GTF2H2C_2, TOMM70, LGALSL, FOXK2,
CAND1, HEATR1, SPC25, USP14, PCDHB11, FBXO41, CDK5RAP1, AMOTL2, SKP2, TMEM214, CDR2, TRIM22, H2AZ2, TAS2R8, PMS2P1, SORBS1, TOMM6, GP2, RNF126, TOMM22, SLC27A5, GTF2H2B, TRBC1, SRGN, DHODH,
CDC25C, ALDH1B1, SSBP2, FMNL1, COCH, LOC595101, SRSF7, COL4A6, SPRY4, UBE2S, NUDT21, CDC25A, ASL, ALG8, UCK2, ADRM1, NKX6-1, CD84, SEC13, NUP93, MYL12A, FCGR3B, PLXNA1, YES1, SPRR1B,
TFCP2, MAP4K5, MINDY3, SIX1, ATXN3, ATR, EMP3, RRP9, KCTD9, ZBTB43, CERK, NIP7, EBNA1BP2, SSB, IER2, FAM216A, SNX17, SMC3, PLK1, ADO, FYB1, CMC2, PKP4, RAP2C, TUBA1B,
PLXNC1, LIMS1, NCR3, SLC4A1AP, EIF3M, PPARD, RSRC1, CFHR1, DKC1, FN1, U2AF1, PTPRR, CCP110, MECOM, NOS3, CWC25, LAMA1, PANK3, SLC25A4, EIF4A3, SOX5, SERBP1, ANGPTL2, BFAR, MEP1A,
SNAPC1, PROX1, PARL, COL5A1, ACSM3, SYBU, SGCB, ZYX, SLC16A1, COA3, IBTK, PSMB3, DNAJA2, QTRT2, PLK3, DARS1, TM6SF1, B3GNT2, NELFB, SF1, ARL6IP1, ZNF713, MED27, OXSR1, WDR1,
CETN2, IDH3B, AW814026, RIOK2, MAP2K7, ERLIN2, AOC3, PSMD12, BLTP2, DUSP5, ARHGDIA, CXCL3, ZNF232, EIF4G1, SULT1C2, FOXA2, MRGBP, STARD8, UBC, NET1, MSMO1, HSD17B7, RBBP7, POMT2, SCAMP3,
RANBP2, MINPP1, RAD1, TASOR2, STAU2, NTS, GTF3C4, BTBD1, HLA-C, POLR1C, ACBD3, TRIM8, DDX10, DDA1, BTG3, BACE2, LSM3, PAK1IP1, GLRX2, TULP2, CDC25B, SCAMP1, CD163, CREM, ACLY,
CLEC2B, E2F5, PEDS1-UBE2V1, WASL, GPSM3, BNIP1, LOC728026, GALK2, EIF5A, RBBP8, ANAPC10, ENTR1, GSPT2, TMEM243, CNIH4, GLO1, MYCBP2, CYP51A1, SLC1A4, SIK1, PIK3C3, CAMKK2, RXYLT1, LMNB1, PSME2,
ASPM, PIH1D1, NOL11, LHX3, TBPL1, SMARCA1, MAPK6, UTP11, LRP12, BARD1, CENPN, HSPA4, GRIK1, CTNNBL1, BAMBI, PEX3, FAR2, ZBTB5, GLUD1, NDC1, WDR19, ANP32E, PIKFYVE, NEK4, EFCC1,
EOLA1, DHX15, RHOBTB3, EPS8L1, ESF1, ACOT7, KRT10, PRUNE1, RNMT, CD320, HOXA11, GNG12, THAP12, GPALPP1, ALDH3A2, ARIH2, LSM4, POP7, HAND2, ZNF473, REEP4, C11orf24, GPR78, CFLAR, SNRPA1,
AL049244, PSMC3IP, GATAD2A, NOP2, ING1, GGA1, YY1, CLDND1, KCTD5, LARP4B, LIN7A, NFATC3, UGT2B15, SHQ1, MSRB1, ACSL4, MAP3K9, ARHGEF2, TNFRSF21, RRN3P1, TCF7, ZBED4, CARS1, METTL16, HMG20B,
NDRG4, NOAZFP, RAB5A, EFHC2, GGH, PLEKHF1, MTIF2, MBNL2, PDHB, UGGT2, 217693_X_AT, SLC9D1, DAB2, PANX1, DNAAF2, PDIA3, HS3ST3A1, EPS15, CNBP, PA2G4P4, FOSL1, CCND1, KCNK2, MAPKAPK3, CASP10,
SF3A3, INO80B, TMEM87A, RRP7A, ZPR1, GALNT1, TSFM, CENPA, ZNG1F, CRY1, ATP6V0B, SLC11A1, FAM162A, GK3, IDI1, ASNS, PTMA, SENP5, NFAT5, EGLN3, TSN, SRRM1, CEBPB, CREB3, RRBP1,
SLC2A14, MRPS14, 220851_AT, PPFIA1, PSMD1, TOR1AIP1, CD2BP2, EMC7, KHSRP, ARHGAP6, TOPBP1, PNKP, NMD3, ARHGAP11A, PLEKHO2, TAAR2, CCPG1, IER5, THUMPD1, HNRNPC, CENPF, EZH2, ERO1A, TMBIM6, MSL1,
MCF2L, AU146050, FADD, DESI1, SIVA1, MICALL1, SCAF8, ASPH, ERH, POLR2D, THOC2, PFN1, SMCHD1, TYW1, TUBB, ACTR6, SAE1, ID1, NDUFA7, GEMIN6, GMPPA, ZNF516, CCSER2, RAB28, RUVBL2,
210230_AT, UBE2L3, MILR1, FDPS, TWF1, PMS1, EZR, ZBTB10, NFIB, BCL2, NCBP2, GEMIN4, GGCT, SNX19, UBP1, TDP1, NTAQ1, AHCY, EIF4A1, ADAM19, QSOX1, NDUFB2, ENC1, IGF1, HMOX2,
ARID5B, 216532_X_AT, MIS18A, UBXN4, HPS5, BTN2A2, PRPS1, SAMSN1, ICAM1, SRSF8, CGGBP1, ZNF576, GTF2A2, SAR1B, RIOX1, CLCC1, VIM, RAI14, PAPSS1, TNPO1, MAP2K4, LPIN1, ARPC4, MAGEA3, FIRRM,
CDCA3, ODR4, CLIP4, SOHLH2, ABT1, MAX, RAD21, GRPEL1, ZKSCAN5, ELP5, G6PC3, EIF4H, CACNA1A, AU147620, CORO1A, CUTC, SLC24A1, ODC1, SEC23A, ZNF281, ECHDC1, RARA, AGO3, SAP30, RASSF1,
GOT1, AFG2B, TMEM160, NME5, TRIT1, KRT8P12, TMPRSS5, CFH, SRM, HNRNPA3, EPB41L2, MACF1, TGIF1, ABCF1, EPPIN, INPP5A, SNU13, JPT1, KIF20A, PRKD3, SLC50A1, ULK4, NOX1, RFC3, SUN1,
AHI1, PCYT2, DPY19L1, PABPN1, PDE2A, MTF1, YIF1A, ZNHIT6, AK026273, BRIX1, SRSF3, SPTBN1, CHUK, TAP2, MOB1A, SEC23B, TCERG1, AHCTF1, TCF7L2, TNFRSF11B, EIF2AK3, SLX1A, RRM1, MCCC2, STOM,
SEPTIN2, GLRX3, CALB1, ACTN2, X72882, SPAG5, AU146983, KIF5B, NTNG1, MKKS, FUT8, PRSS21, STK26, CENPI, KPNA2, BHLHE41, WARS1, CAMSAP2, COL1A2, VOPP1, CYRIB, PDIA4, USP46, RNPEP, SNAPC3,
CAP1, ANAPC1, BZW2, CDC14B, DSG2, TRRAP, FJX1, TMEFF1, MCL1, VAV1, DDX18, GTF2H5, SMPD2, SRPRA, NOC4L, POP5, MTF2, SLC19A1, ZNF184, SART3, ORC5, STIP1, KIF21B, HSP90AA1, CEP170,
PLEK, CENPE, GPR63, HLA-DQA1, AKAP11, CKS1B, MAT2A, PHACTR2, DOHH, CHRNA5, KCNJ8, HBEGF, SMARCC1, HES1, PHACTR1, NAA16, GRK3, HMGN4, POLR3D, LGALS14, LRRC47, OSBPL3, AMPD3, USP10, UBE2B,
WDR45B, DUSP14, TOR3A, BID, MRPS2, RRN3, NEK3, NECTIN2, MRPL16, IFRD1, ELMO1, POLR3B, NUCLEOLIN, DDX3X, PGK2, PPP1R14B, PRR13, PAQR3, NCLN, ZNF654, TPX2, BUB3, NDUFS6, DCT, LPCAT1,
FOXJ3, PLPP2, IFNGR1, STAR, YME1L1, FTSJ3, NOTCH1, CCNB1, QRSL1, DDX28, C1orf159, HSPA4L, SSR1, POPDC3, NRIP1, SH2B3, MORC2, ZNF593, UQCRFS1, KLC2, GSS, PITPNB, MTMR4, TRAF3, TFB2M,
XKR8, GPN3, FNDC3A, GCN1, ERLIN1, FLOT1, ENO1, XIAP, KPNB1, PAM, FGF13, POLG2, WDR43, PSMD3, PSMA4, SERPINB9, ILF3, DDX19A, YWHAZ, SETP4, 216565_X_AT, PARG, KDM5B, ARPC1B, RUNX1,
EVA1B, TPR, ARPC5L, COMT, VAPA, WDR46, NFKBIE, EPAS1, TBP, SNX10, FGFR4, AUNIP, DERL1, COL13A1, PRPF31, TRHDE, NES, MYBBP1A, MCM7, ST6GAL1, UBE2V2, SEH1L, CMTM6, STON1, ALB,
WT1, NME7, SFPQ, APTX, ADCY3, PAPOLA, EXOSC7, MLEC, SLC12A2, TUFM, HMBOX1, FDFT1, CBX4, SARAF, MTRR, CEP70, MTX1, GCDH, MORF4L2, SRSF1, TNFSF9, BUB1B, HSD17B10, PTP4A2, SLC4A7,
SLC25A36, AARSD1, TRAK1, UBA5, HSP90B1, TUSC3, YKT6, CNPY2, HJURP, CHEK2, NUS1P3, PHLDA1, CCNF, NUDT4B, CFHR2, SERPINB1, TRIP13, NOSIP, CEBPD, TRPC4, GPSM2, NOL6, CBLL1, DUSP3, RFWD3,
VAC14, MAGEA6, HOMER3, TIGAR, ADGRE5, RUBCN, CKLF, EOLA2, PARP1, CMAHP, IL10RA, EIF2S2, F2R, KXD1, TMPO, TMEM231, FAH, WDR26, DDX52, MFNG, RAN, ATP5F1B, LIG3, DUSP11, AURKB,
HPCAL1, CCDC91, PTS, ZFYVE16, ARRB1, HDHD5, GAB2, NCDN, DPH2, SLC25A32, KCNK10, PTGER3, MRPL42, IFT88, PYCR1, PFAS, MS4A1, ASMTL, FCGR1BP, NFIL3, ANXA3, CNOT9, RAD51C, CCL24, TIMCC,
PPP2CB, GRSF1, CTPS1, STOML2, 217166_AT, RCC1, CYP27B1, CACYBP, NCAPD2, MAGOH, PDSS1, PCGF1, TXNDC5, UBE2D1, KBTBD2, NEMP1, SAV1, DUT, DNMT3B, BCAS2, INSIG1, CD24, CDKAL1, KRR1, F8,
DYRK2, PRDX4, MTPAP, PPFIA3, DTYMK, DESI2, PSG3, STRA13, ADD3, PRMT5, TMEM135, U88968, NSMAF, APRT, CCNH, PSMC5, MAST4, ST8SIA3, ATP6V0A2, P4HA1, DDX3Y, NQO2, DDX42, PLA2G3, TMEM45A,
LCP2, SEC24D, DDX39B, TTC27, UBE2G1, RIDA, PAXBP1, RCN1, DNAJA1, TRIM6-TRIM34, BORA, LOC150776, PEF1, HNRNPD, TAFAZZIN, RPL37A, ETS2, PRKCB, NAA15, PHTF1, PDCD5, JRKL, NACC2, PPBP, INHBC,
EXOSC4, MCAM, GPR137B, MRPL49, LRP8, IVNS1ABP, ARHGAP35, TRIAP1, MAD2L1, RLIG1, MRPL2, LMNB2, DLG4, GPHRB, PMM2, GSTO1, MTMR6, NCAPG, MTDH, PGRMC1, TAF6L, EPB41L3, FLJ23519, MCUR1, SMAD7,
MOAP1, ZNF589, CIAO2B, SC5D, PRUNE2, POLRMT, TFPI2, TMX1, GABBR2, ATG101, BF112006, TMSB4Y, CMPK1, CUL3, STUB1, GOLT1B, ID3, SNHG17, MIR1244-2, CEP83, CDCP1, KIF15, TNFRSF25, PPM1E, NUP37,
ARHGAP22, PEA15, HEXIM1, TRAM1, SPA17, OSBP, SDHB, ELOA, BOLA2B, ADGRV1, KIF18B, LITAF, PRR7, CWH43, SLC16A3, SIKE1, PWP2, AKAP12, PRMT3, IFT81, AATF, FOS, AW503390, EPRS1, G3BP2,
SELENOT, JPT2, MAPK8, KLHL18, HMGB1, CAMSAP1, CKB, BCAT1, BUD23, FHL1, SNRPD3, CST3, SEC23IP, UTP3, FKBP2, SLC39A9, FCER1G, PRDX6, DOCK5, NR2F6, SERINC3, LGI1, NR1D2, STK38L, MTHFD2,
GABRE, LCAT, TBX1, 216410_AT, FZR1, DNAJC1, PHGDH, TSPYL2, HACD2, RPE, SCD, STS, SGK1, SLC7A1, PDLIM3, CLPB, ZNF451, NEK1, DNTTIP2, NMU, CLP1, EXOSC5, LYN, MRPS16, PTP4A3,
GNE, PAK2, MAP1B, SF3B1, CCND2, BTAF1, DLX2, TOP2B, GABBR1, RNF41, KIAA0586, LSP1, IL1R1, KIAA0930, TPST2, SNRPE, PAGR1, PELI1, CST5, CSF1, CIRBP, CUEDC1, NCAPD3, PRPS2, CBS,
TLE2, ALDOC, PSMA1, HSPH1, ADIPOR2, INHBE, GTF2H1, CYB5B, RAB5IF, FASN, WDR74, IQCJ-SCHIP1, CHD4, ZFP36, PTPN7, TMEM208, RIOX2, CHP2, TAF15, TIMM10B, POR, TMX4, GORASP2, PTCD3, PYCARD,
RIPK2, CAAP1, FUBP1, DR1, RYBP, PPP1R16B, P2RX5, FKTN, TRAF4, PRF1, COG8, POLR2H, AK021495, SLC7A11, CAB39, SSX7, XRCC5, HMGN5, NDUFA9, TMEM177, CTC1, ACD, PGPEP1, LAPTM5, SCN3A,
NEK2, EDEM1, EMC6, LRRC8B, GADD45GIP1, NR2C1, PIK3R4, HCCS, TAF1A, VAMP4, PIBF1, JAG2, ALG3, SUCLG1, NFX1, CHD7, NAPG, CHERP, ARPC2, BDH2, RPF1, CSRNP2, AL049263, PRORP, POM121C,
QKI, MRPS12, EIF3J, LOC100288142, BUB1, TNFRSF12A, PTPRD, MRPS30, FBXO46, DDX54, RDH11, ILKAP, MATK, NUP50, YAF2, KLF9, DDIT4, TMEM126B, SMCO4, OXCT1, TRA2B, CDC6, ALG5, SMAD3, STAT5A,
SRPRB, B4GALNT1, TIMM44, DUSP9, HDGFL3, LY6E, CSNK1E, AL049328, ACTN4, YIPF5, AF130102, 216568_X_AT, AK021930, PPIH, APEH, FH, MRPS18B, C1orf216, RRP1, SERPINH1, GLT8D1, PDAP1, PMS2CL, ZNF195, DCTN5,
DCBLD2, SUB1, DAZ4, PSMD13, ETF1, PLTP, BTBD3, CCT6A, SETD4, EWSR1, MTUS1, EEA1, PTGES3, HAUS7, CUEDC2, TCTN3, AIMP1, RBM14, RANGAP1, NF1, DDX41, COA1, THOP1, PTTG1, EMC1,
NSMCE4A, EIF3A, PIK3CB, GTF3C2, PSMA5, CTH, DIAPH1, ENTPD4, PRPF18, ORC4, GOT2, ARHGEF3, CARM1, PKP2, PSMA3, MRPL13, SAFB, RMND5A, WDR77, GMCL1, OR1A1, EGR2, ABCD3, ADAM7, ANTKMT,
AURKA, ADAMTS3, TRAP1, ANK3, IMPA1, AL137284, TNFRSF1A, MRPL24, STC2, VARS1, SNRPF, TFB1M, C1QBP, SIGLEC15, PCIF1, LSG1, MGST2, GATA6, PTGES2, QTRT1, DARS2, SYNJ2, GLA, PMS2P6, AK4,
PRKAR1A, CLUH, NKX3-1, GMFG, VASP, USP4, ESRRG, PRR3, LTBR, MACROH2A1, TP53BP1, ITPR1, TARDBP, GJB3, SLC38A7, OSER1, RTN2, EXOSC8, NFKBIA, SPATA2, RANBP9, PLEKHB2, CD3D, ZDHHC24, CELF1,
PTBP3, EGF, 220494_S_AT, REXO2, PHTF2, SCARB1, ENOPH1, CRYBG1, AAK1, DOCK1, SRSF10, ZFP69B, LSR, ZBTB38, TMX2, MAK16, RPA3, AAMP, SLC25A22, AK024897, OR10H1, ILRUN, PRC1, TNFRSF11A, TMEM209,
PPID, VCPKMT, FUS, KIF2C, EGFL7, RAB27A, RAB11A, BCL11B, CHD1, ITGAM, SMNDC1, CKS2, AL109716, PI15, GAL, WDR45, PRPF40A, SAC3D1, FMO5, CCNA2, DTX2P1-UPK3BP1-PMS2P11, OGFOD3, PDS5A, ATP5ME, VEGFA,
CHML, PLSCR3, BFSP1, EMD, POLR1F, HACL2, KIFC3, FKBP1A, CLNS1A, ITGB5, NUFIP1, TRIB3, PRLR, B4GALT1, SH2D2A, EGR1, HS6ST1, 220878_AT, TMEM186, PPP2CA, RBM4, APMAP, FCGR2B, LOC283683, SLC29A3,
PMS2P5, HMGCR, DLK1, HNRNPAB, ACTB, ARPP19, RSU1, MCM9, EML4, TIPRL, SNAPC5, MKRN2, TRAIP, TSC22D2, WDCP, HIBCH, NFATC2IP, ADAM9, TCL1B, AL049233, ZMYM1, LDLR, RBMS2, GFOD1, ABHD2,
FABP5, HNRNPH3, TIMM17A, MRPL12, CIAO1, DIAPH3, RNF24, TPST1, UTRN, RAB8B, SPRED2, CXCL1, NAMPT, AEN, ERF, KLHDC4, CFAP20, WAPL, EHBP1, DEPDC1, CLSTN1, NOL8, BCL2L1, MTHFD1, GAPDH,
NOTCH2NLA, MSX1, METAP2, DDX39A, SLC2A10, FKBP14, NSUN5P1, KIF2A, NOL9, HYOU1, NR2F2, CCDC59, HMGCS1, MOGS, EIF6, PKM, DND1, CPD, CA9, COL15A1, SRSF9, APIP, BIRC5, SENP3, NDUFA10,
PRPF38B, TNPO3, CLINT1, KPNA4, GFUS, GARS1, SPMAP2, DAZAP1, ZDHHC13, ESYT1, API5, RTL10, HMGB2, CELF2, CTSH, TBL3, PSMB9, PSMC4, CAD, FAP, LINC00312, PIP5K1A, PPAT, KYAT3, RUVBL1,
EEF1B2, AU147698, LETM1, MICA, SLC30A5, IL2RG, RALB, TOP2A, SWAP70, UBXN7, GBE1, PFDN2, SLC39A14, SERPINE1, ITPA, DLEU2, SLCO4A1, KCNK5, IFT56, C8orf44, MBNL1, RAB11FIP4, KIAA0485, JUND, LYPLA1,
LYPLA2, GPR12, GPR107, PLCL1, COPS3, C9orf78, DCTD, TXNRD1, MCTS1, IRF3, ICE1, DDX31, PAICS, PDIA5, PDCD10, CTDSP1, ICMT, PPIA, FNTA, MTCL2, ZC3H15, OCM2, S100A11, SETBP1, SPTAN1,
WNT5B, MDN1, YARS2, UTP20, ACTL6A, POLR2F, SPRY2, IFI44, PMS2P3, DICER1, RPL26L1, POLR3K, GRB10, HSPA14, FCGR2C, CRYBA4, KAT6A, SFXN1, ME1, MAP3K7, MARCKS, MAGEA12, AV700891, SNRPB, ZPR1P1,
AF127481, HIGD1A, ANKRD11, PRRG1, ZNF804A, NCOA3, UBA6, HTN1, PPM1B, SPATS2L, INTS13, BIN3, BAG1, ANKLE2, TAF4B, VAMP8, STK24, VDAC2, EIF4EBP1, MAP7D3, CAVIN1, NUCB2, CHI3L1, HTR2B, DUSP12,
HMMR, NCBP1, NKRF, BLMH, EHD4, RARS1, PAH, AP1S2, CEP76, PDLIM5, PEX11B, SLC7A4, BLTP3B, AB037854, ATIC, LDB3, NMT2, POLR2E, KIF23, TMED5, ST7, IL18R1, RRAS2, FCHO1, LZTFL1,
STK17B, NUP107, TMEM33, ZC3H14, PRPF4, EGR3, PCGF2, KNOP1, MCFD2, PDGFRA, GATA2, SNRPD1, AF118067, SH3BP5, PIGL, PGAM1, RAB38, TMF1, PTPN1, CSNK2A1, RHEB, KLHL7, UBE2D2, KDSR, ANXA7,
USP39, CBR1, PSMB6, FASTKD2, SMARCD2, SLC7A6, NGRN, NOMO3, MIF, U43604, DLEU2L, DHCR24, RAC3, KCNA3, IFT57, ODF2, RNF103, GGPS1, MRPL15, USE1, SH3BP2, HERPUD1, TMCO6, PPP1R3A, CACTIN,
CNIH1, DPH5, PTHLH, GNL3L, SEMA3G, URB2, AQR, NARS1, PPP2R2A, NUP188, AHCYL1, NAA35, FBXO38, PPIF, PSAT1, NIPBL, SLIRP, WDR18, CD99, TTC4, HNRNPM, RRM2, CXCL2, 217364_X_AT, PHLPP2,
TACC3, KPNA1, DDX27, MRPS22, DUSP10, PTPRB, PRDM11, TIPIN, ALDH9A1, MLLT11, GRAP2, SPCS1, ISL1, CSN3, NRGN, TMEM147, ADPGK, LEPR, PER2, KIAA1549L, HARS1, FOXG1, CHMP2B, NETO2, COTL1,
SOCS3, OGFOD1, H3-3B, HSPA9, GGCX, TRIM27, CASS4, RPP38, CTSC, AP1AR, PPP2R5A, MRM2, WDR12, GMIP, BCKDK, PTGER2, GK, PA2G4, TGOLN2, DBF4, PIM2, MAGEF1, AK022254, USP7, TMEM41B,
TMA16, FBXO4, SOCS6, ORMDL2, CISH, FBXW7, FTSJ1, LGALS1, FBXO5, GYS2, CYB561, DDIT3, TNFAIP8, BZW1, ABI2, IPO5, HGH1, SETX, UBE2I, GSPT1, HBS1L, PLIN3, FAM86B1, POLR2B, EIF2S1,
SNX5, IFITM2, ELK3, PNO1, CDC37, HLA-G, DPAGT1, HEY1, TAF1D, WASHC4, CCT3, RALGAPB, ACTR3B, RANBP1, CAPG, PIM1, PGK1, CASP8, FBXL14, NOP56, RANGRF, ENSA, MSTO2P, GALNT7, EEF1E1,
P2RX1, SLC26A2, FKBP4, OMD, ZNF217, KIF3A, SYNCRIP, SUN2, TPM4, LOC100271836, AK023816, ARL4A, IFIT5, PDCD6, NAT10, TMEM259, MYBPC2, MBOAT7, NFASC, SOX4, EMG1, CYCS, PRRC2C, BHLHE40, RPIA,
OARD1, HOXD1, PEMT, SMC6, PPP4R3B, JTB, RNF126P1, AU147889, GNRHR, STARD7, PTPN11, CFL1, PSMD8, IMP4, ARAP3, EIF2B2, ARG2, NR4A3, BEX4, GUCY1A1, CD47, TAF9, IFITM3, STAT3, SON,
JUN, GLUL, ENTPD7, CDC42SE1, DCAF7, DENND5A, AMD1, NSDHL, FBXL6, DNAJC7, BAZ2A, YBX3, MRPS31, DNAJB12, FDXR, IQGAP1, MCAT, PPAN, AW973253, RPS10, 216822_X_AT, XRCC4, BCL11A, APH1B, PPP1R26,
BBS7, PAX9, PNN, HNRNPU, SLC38A2, CATSPERB, ITGB1, HTR1F, FAM168B, RPS26, MAGED1, TIMM17B, CBX1, UPF3B, MEX3C, PREP, CARD10, MRPL39, DDX11, DNAJC17, IDH3A, CCDC86, DDX49, ITGAE, CATSPERZ,
PPP3R1, COPS2, NCAPH, KLF4, AL390145, RNF44, ACTR1A, AMPD2, FABP1, TRAF5, CPAP, NGDN, NSUN5P2, CYC1, GDF15, NDUFC2, SOCS1, MUC1, VCL, CCT7, CXCL8, EXOSC2, SCG3, PSPH, CDCA8,
SARS1, HNMT, SPECC1L, SLC7A5, TOR1A, PSMB2, GAD1, TOMM40, MAGI1, CLPP, TSR2, CRP, RHOH, EVI2A, KIF14, TLK1, ADSS2, ADAM17, TAGLN2, DDX47, LIFR, CIB1, E4F1, UGT1A7, PRKDC,
KRT18, GTF2E1, MIA2, KARS1, TASP1, INSIG2, TFAP2A, GTSE1, SOCS2, CR1, HFE, NUTF2, 221153_S_AT, LMBR1L, H2AZ1, NOP16, AV761453, EIF1AY, PSMD2, LAS1L, SNRPG, SLC31A1, CYFIP2, NQO1, DCPS,
AKIRIN1, PNP, ADAM3A, AAGAB, PARK7, TMEM158, ERAL1, ELOVL6, TUBA1C, ARF6, ZMYND8, ARF3, RRP7BP, CCT5, WDR59, HSPBP1, PDCD11, AF070647, RASGRP2, SMAGP, TSPAN3, CDK2AP1, LYZ, SLC68A1, CHCHD2,
AMFR, ERG28, CEBPG, CSE1L, ETNK1, HLA-E, DDX23, TOMM34, 220846_S_AT, LINS1, SEMA6D, DOCK2, PHLDA2, CLIC1, OSGIN1, PTBP1, TESK1, OPLAH, ACVR1B, LMAN1, AF103295, XPO4, RCN2, BCL2A1, RBM25,
RAP2B, TELO2, FOXL2, RSL24D1, TFE3, PLP2, ARHGAP25, PMPCA, PDGFB, MAP2K1, MYC, UBIAD1, AL137325, ANGPT1, CD1A, DIAPH2-AS1, ARMCX5, CDKN3, SLC5A6, EDA, PSENEN, HSP90AB1, ELOC, GCNT2, RABL6,
TRPV2, RECQL, LDHA, NOL7, CASP9, LPCAT4, SLC39A4, METTL3, MYDGF, NUP98, GREM1, LOC100287534, KHNYN, IPO4, SACS, EYA4, TBCE, GNG4, TGIF2, MTCH2, TBC1D4, ZNF536, THAP4, MARS1, ABCC9,
SLC35F2, C2orf42, ISCU, PWP1, MECR, MZF1, EIF3I, CTNNA1, RNPS1, SLC19A2, NDUFAF1, DNAAF5, KLHL2, OBI1, CDC42EP2, ZMYM2, LOC100287515, AL049390, RHOG, TOP1, POGLUT1, 216583_X_AT, GRAMD4, NTF3, RND3,
C2CD2L, COA4, GREB1, SMN2, EIF5B, DDX24, CDR2L, TPI1, LRRC61, LARS2, ISG20L2, TGFB2, CHTOP, PLEKHO1, RPAIN, DDX5, GRK2, AKAP8, COASY, OPA1, LONP1, NNMT, PIAS3, ST6GALNAC5, TTI2,
HOXB2, PGD, CYB5R4, TSR1, CCDC88A, KIF11, COQ7, MNX1, PTGDR2, DHX16, G6PD, SIGMAR1, GNL3, RBMX, CASP2, SEC61G, 220879_AT, SZRD1, CCNC, NIBAN1, NR4A2, DENR, RHBDF2, URI1, COPS8,
INPP1, CCNG2, DDI2, UCHL3, TRIM38, GLOD4, GUF1, PRKG1, SRPK1, FNDC3B, PCK2, METTL1, KLF6, PRKCI, CDC42, PSMC6, ZNF175, ARHGDIB, DLGAP5, BNIP2, MYL12B, SLC43A3, TAF9B, USP16, ADAM10,
IPPK, NAA10, CAVIN2, YARS1, APBA3, SF3B5, HOPX, G3BP1, CBX5, TUSC2, RRAGA, TFAM, NCKAP1, LOC730101, MME, CCNB1IP1, GAK, DDX56, CENPC, ZNF267, DAXX, SORL1, RHOB, PDHA1, POLR2K,
ZNF146, SLC20A2, MRPL17, CYP2R1, PIK3CG, TIMM8B, WSCD1, BCL10, APOBEC3B, NSUN5, STX2, GALE, PQBP1, POLR3G, FARSA, CCT8, P3H1, MAP3K14, AK027069, SERP1, GRB2, POGK, PSRC1, SGSH, UBE3B,
PSEN1, EDF1, CHORDC1, RAB31, DAD1, DNAJA3, C17orf75, SSBP1, YWHAB, NFATC1, AL049351, MFGE8, RNASEH1, TUBB4B, BCL6, PPP4R1, FAM13B, AK025143, USP3, ZNF239, GTPBP4, MTM1, ACTR2, CDV3, NPY,
ELK1, APOO, TRD, ATP1B1, MOB4, B3GAT3, NBPF10, TXLNG, ANXA1, PLCB2, RP2, MDH1, SGPL1, PLXNB1, PHB1, CYP2C9, NUP153, GLP2R, ADGRE2, MEF2C, WBP11, TLE3, LDB2, SLC52A2, ATP2A2,
LRRC8D, AF052160, SSR3, WASF1, EVL, HSPA13, EHD2, PEX26, AI742901, TES, B9D1, DNAJB14, MIR21, CCDC85B, NUDT15, TRMT1, NMT1, DCAF17, TRMT11, GFPT1, POLQ, GABRP, PSMD14, AHSA1, C21orf91,
SHMT2, CDK1, RPP30, CDC42EP4, GART, ASCC1, TMCC1, KLHDC10, SDF2L1, TMEM109, CFTR, ASAP2, TNIP1, 217000_AT, HLA-DRB4, WEE1, R3HDM4, TRMU, CSPP1, IKBKG, POLR3E, NLE1, AL079289, RCOR1, CARD9,
HSPE1, SAMD4A, NIPA2, CALU, SNORA21, TCP11L1, CNDP2, 207751_AT, SIPA1L1, MAFF, LEF1, NUP205, NUS1, SALL2, BBIP1, MAGOHB, NFE2L2, CYREN, TRDN, NOP14, RETSAT, SSRP1, IGHV3-23, MRPL58, EPS15L1,
TUBB2B, LIMA1, TSLIG3A, RETREG1, GNB1, TFPI, NHP2, HSBP1, TWF2, PSMD11, SOSTDC1, SINHCAF, HTATSF1, MRPL19, EFHD1, SPAG9, TSEN2, FNIP1, MBD2, SEPTIN11, 207779_AT, DIABLO, RNF141, UNG, LNPEP,
MPHOSPH10, MAP7, PUF60, MPHOSPH6, RABEP2, MEA1, ZNF586, DNM1L, SH2D3A, U2SURP, RPP40, FKBP5, AA724134, TAOK3, DACT1, 213650_AT, SCN9A, TARS1, DMD, EIF3CL, SEL1L3, POM121L9P, SMURF2, ARC, NUDT6,
C3AR1, PHF21A, NDUFAF3, HNRNPDL, RRP12, LIMK1, PTP4A1, ZNF200, NOC3L, ATG5, RAB3GAP1, IL2RB, CRELD2, MIIP, TGFBR1, CD33, BAG5, GNAI3, PLAU, GNB1L, NUDT3, POMP, CSF1R, SUMO1, MAP7D1,
RAC2, RIPPLY3, NUDC, AK2, FAM3C, TPD52L1, TUBA3C, IFITM1, UTP25, ZNF264, POLR1G, DMTF1, NPM3, CISD1, ECD, CD52, ZNF668, SQSTM1, SMYD5, ZSCAN9, MROH7, TDG, NDUFS1, NME1-NME2, LAPTM4A,
CDC123, DEF8, CCDC88C, CLDN10, SLC38A1, INCENP, EDEM3, KIF22, OLIG2, SACM1L, HNRNPA2B1, J02963, AGPS, AP3M2, IFNAR2, WDR73, BCAP31, PRDM1, DNAJC12, IGFBP4, KDM6B, TPP2, SNRPC, TAF5, FLAD1,
LIPA, IKZF3, FGF2, CALR, MANF, GRK6, MGA, LSM5, PTK2B, TMEM185B, SBNO1, AKAP17A, EED, HNRNPA1, TMED2, CPB1, PSME4, RNASE2, TBXA2R, MLF2, THAP9-AS1, ATXN7L3B, PPP2R1B, DHRS2, AIMP2,
POP1, FAM124B, DIPK1A, RPS6KA3, RAD54L, BMS1, ISOC2, ECM1, PARVA, MRPL11, MGAT5, NUP62CL, ITM2A, RPN1, SCRIB, TMEM156, TOR1B, UBE2G2, SEPHS2, W87688, RBM47, MSN, CSNK1G1, PIMREG, BAG4,
MAPKAPK5, CDC20, PMVK, IL12RB1, BAK1, OAS1, TRIO, ATP10D, TRDMT1, MTX2, HSPA8, LDHB, KIFBP, PRELID3A, PRMT1, FADS1, TCOF1, GPD2, LCP1, TIMP1, SUPV3L1, TYROBP, ITGA5, BLM, GOLIM4,
RMC1, NPIPB3, TMSB4XP8, ERG, GMFB, SLC25A13, RALA, KATNB1, TULP4, NOC2L, MVK, CDC42BPA, FGF9, PPRC1, OR6A2, ZBTB11, IER3, SNAPC2, RABGGTB, NANOG, FUT2, STRAP, TRIB1, NTRK1, FGF16,
UTP6, STIL, KRT8, CIAPIN1, SLC29A2, NUP58, RPS11, FYCO1, N4BP2L1, W26593, ARIH1, CCT4, PDHX, REEP1, SLC35F6, CLEC11A, 217451_AT, HDAC7, WRAP53, ACTG1, STX6, ZNRD2, POLR1E, RAP1B, SLC20A1,
SEPTIN7, MAP4K4, SHPK, ARL15, SEPHS1, DAPK1, HADHA, 207755_AT, ASB13, EIF4E, MIPEP, UBE2NL, PRR16, PIK3CA, TMEM161A, INTS9, MMACHC, HSPA6, EPN3, SPOUT1, ORC2, GFM1, WDR3, CPNE3, ENY2,
IL13RA1, SETD3, BCKDHA, ABCA1, SLC17A7, TMSB10, FCGR2A, EIF4G3, SLCO4C1, RSBN1, CHAC1, TBC1D31, TMEM97, SRSF2, ZMPSTE24, FDX1, ALDH1A2, CALM1, ATP2A3, NSUN3, MED14, HAT1, PRKCA, MYF5, HOXB6,
ERI3, GEMIN2, HOMER1, MARCHF6, FZD7, GCFC2, 217322_X_AT, FLNA, CALM2, ANKRD40, IARS1, MYB, TNFRSF10B, TMED7, GCH1, NFYA, SKIC8, MRPL4, RBM6, INTS1, GPI, DBI, TENT4A, SYS1-DBNDD2, TGDS,
ABCE1, MELK, ZWILCH, PI4K2A, TGFBR3, LYRM4, NDUFAB1, TIMM23, ANKRD28, DPYSL2, HAL, OR10H2, DBN1, FLT1, CETN3, RAB11FIP1, KIFC1, DGUOK, CNN2, CNTRL, PRDM4, NUCB1, MRTO4, PARN, SLC25A44,
GTF2E2, HAX1, FNBP1, FHL3, PRDX1, DGKZ, XBP1, IRAK1, DEGS1, VCAN, SYNGR3, SLC6A6, ARHGEF6, 220702_AT, NPC1, ARPC5, PES1, CEP97, EIF2B1, PUM3, IDS, RCHY1, LBR, ERGIC3, C8orf33,
CILP, NRP2, NAB1, DHCR7, SUPT16H, MKI67, SLC35G2, DKK3, RPL10, NXT1, CENPS, PTTG3P, HYMAI, NINJ1, NDUFAF4, PAM16, MTO1, ACAT2, CDC45, NHERF1, R3HDM1, SMYD3, CEP170B, NME1, TRAPPC10,
AA243143, MAPRE1, KIF5C, RRS1, PBK, RABEPK, PRNP, PIGA, ZW10, ARL3, CCDC51, FAM13A, ELF1, MPZL1, AKTIP, SMOX, HNRNPR, RIF1, DPM1, GAS7, SNRNP70, ARID4B, ZNF24, PDIA6, RPS6KA5,
WDR47, FAM171A1, SDAD1
